Set: CRCGN013_HEPG2_24H:B15
Species: Homo sapiens
Database: Harmonizome dataset Carcinogenome Chemical Perturbation Carcinogenicity Signatures
Description: p-nitrosodiphenylamine 10.05 um perturbation at 24 h in HEPG2 (Carcinogenome)
Set type: small molecule perturbation
Association: gene-small molecule perturbation associations by differential expression of gene following small molecule perturbation
Measurement: gene expression by L1000 assay

Increased expression (22):
- PPARG (peroxisome proliferator activated receptor gamma)
- PPP1R13B (protein phosphatase 1 regulatory subunit 13B)
- CDPF1 (cysteine rich DPF motif domain containing 1)
- CHMP6 (charged multivesicular body protein 6)
- HERC6 (HECT and RLD domain containing E3 ubiquitin protein ligase family member 6)
- DCUN1D4 (defective in cullin neddylation 1 domain containing 4)
- CHN1 (chimerin 1)
- AMDHD2 (amidohydrolase domain containing 2)
- CYB561 (cytochrome b561)
- EVL (Enah/Vasp-like)
- SLC27A3 (solute carrier family 27 member 3)
- P4HTM (prolyl 4-hydroxylase, transmembrane)
- INPP1 (inositol polyphosphate-1-phosphatase)
- LYN (LYN proto-oncogene, Src family tyrosine kinase)
- GADD45A (growth arrest and DNA damage inducible alpha)
- VPS28 (VPS28 subunit of ESCRT-I)
- CNPY3 (canopy FGF signaling regulator 3)
- ACADS (acyl-CoA dehydrogenase short chain)
- PRR15L (proline rich 15 like)
- SRC (SRC proto-oncogene, non-receptor tyrosine kinase)
- NUDT9 (nudix hydrolase 9)
- GAGE8 (G antigen 8)

Decreased expression (20):
PPP2R5E, PKIG, TARBP1, CNDP2, LSM5, ADI1, NRIP1, FBXL12, TLE1, HSD17B11, ZNF586, DNTTIP2, OXA1L, CCNB2, LBR, HMGCS1, WASHC4, EGF, PCNA, GGCT
